Organism: Homo sapiens
Source: Harmonizome dataset Carcinogenome Chemical Perturbation Carcinogenicity Signatures
Set type: small molecule perturbation
Association: gene-small molecule perturbation associations by differential expression of gene following small molecule perturbation
Measurement: gene expression by L1000 assay

Increased expression (16):
CXCR4, LAGE3, CNPY3, TIAM1, ADAT1, ABCB6, TCEA2, TSPAN6, TBPL1, ATP1B1, TMEM109, TXNRD1, MCUR1, IKZF1, F8A2, VAMP7

Decreased expression (6):
- SLC35F2 (solute carrier family 35 member F2)
- CANT1 (calcium activated nucleotidase 1)
- BASP1 (brain abundant membrane attached signal protein 1)
- CIAPIN1 (cytokine induced apoptosis inhibitor 1)
- BPHL (biphenyl hydrolase like)
- ILK (integrin linked kinase)

Set: CRCGN016_MCF10A.WT.HP_24H:H18
tert-butylhydroquinone 11.22 um perturbation at 24 h in MCF10A.WT.HP (Carcinogenome)
